Organism: Homo sapiens
Source: CM4AI KOLF21J CRISPRi Gene Perturbation Atlas, Harmonizome

Up-regulated genes (223):
PLN, PTPRU, CACNA2D2, CELF5, SIX6, FGF10, NR4A3, NPIPB8, C5orf46, BMPR1B, FGF17, DAO, AKAP6, AQP10, TEKTL1, PVRIG, DNAJC22, TASOR, TYR, DMRT1, PGR, TMEM242, RPL38, PATE4, MYL12B,
RTN4RL1, CHRNA1, THEMIS, CD34, MESP1, NRF1, POSTN, ANGPTL5, OR9H1, KCND3, C14orf119, DIO3, SLCO2B1, SYT15, ZYX, PLGLB2, UBR1, NTRK2, DUSP29, ACKR3, RALGPS1, NXF1, DAPK1, EFCAB10, DRD2,
SORL1, CXCR6, RESP18, ALX4, NIPAL4, SIX2, LONP1, TOP3B, RNF25, PTPN7, THBD, CD274, NUPR1, ZNF257, NDUFAF7, CERKL, COX7A2, IGSF10, ASPA, POU5F2, ZNF865, SIAH3, NACC1, FGL2, DUOXA1,
AZGP1, KLHDC1, DLX1, M1AP, IL19, TMEM179, MYO1G, CCDC71, PRSS56, SCARA5, RNF148, TAF9B, QSOX1, PI16, PRKCZ, GSTM5, POFUT3, LOC107986837, C1orf141, PPY, MUC20, CSF1R, NAT16, MSANTD2, KIAA1210,
FGF18, SPP2, CXCL2, PIK3CB, HAVCR1, PRR23B, FABP4, TEX38, STAP1, DIS3L2, CLOCK, MCM6, C1orf105, CCNO, MMP13, BLNK, ZNF556, GJB5, CHRNG, ABCB6, ADAMTSL1, OR6A2, CFH, OSTF1, SLC39A3,
ASB4, FAM78A, XPNPEP2, CXCL13, C9, WEE2, NEU4, PLIN4, GAL3ST2, ZNF593OS, IGFBP7, SLC39A12, OTP, SLC1A2, RPL36, WDR64, DNAJC30, SLC25A34, MICAL2, GALNTL5, IP6K2, FSBP, USP15, POU3F2, ELOVL3,
PRSS33, FOSL2, NPC1L1, DDX43, FBXO41, GBX2, NEXN, AMHR2, MYO1B, SLC22A14, CMKLR1, LOXL4, EPDR1, COX6A2, ADAM18, PRSS51, CARD16, PRKAA2, ZNF575, PRSS22, C7orf57, SOX14, GHR, IRX4, ACER1,
CNGB3, SLAMF9, NT5C1B, TACR2, KNSTRN, SLC22A8, LRRC10B, HBG2, FAM216B, SNAP25, FMOD, CASKIN2, TOMM22, SLC6A12, SLC17A9, BPIFC, ZC3H11B, KCNE1, PNLIPRP3, P2RX4, BTNL2, KCNA2, GPR85, VPS72, SUN3,
CLCF1, CCNA1, FOXP3, H1-2, TMEM86A, CYP21A2, CD200R1, CLEC4D, ZC3H12D, IGF2R, PANK4, TMEM217, HRH4, PTH1R, CD5, RIPK3, C7orf25, CD226, FOSB, ATOH8, AOC2, MB, DEFB134

Silenced gene: NAV2
